# OR5W2 knockdown 96h PC3

Organism: Homo sapiens
Source: Enrichr library L1000 Kinase and GPCR Perturbations
Set type: genes differentially expressed after knockdown, knockout, mutation or overexpression of the named gene
Resource: https://clue.io/

Up-regulated or higher (300):
USP5, SSTR5, ACVR1, LOC220077, ZBTB22, IL20RA, HSD17B6, CSDE1, TAAR2, KIF25-AS1, SRRT, SIRT5, CMTR1, FSCN2, RXFP3, CDKL1, PHF3, CTAGE9, ENTPD3, FBXL18, GRB10, DDX25, NUP88, ADRA2C, ZNF354A,
OR7C1, SCRN3, ZNF721, DKFZP586I1420, ZNF133, JAKMIP2, RREB1, NRBP1, REL, ZKSCAN7, NSG2, CADM4, ADGRL1, KLF17P1, CEP162, EPS15L1, SMNDC1, IL21, CYB5R4, ABHD8, FCGR2A, HRH2, LINC03124, RPRD1A, LAS1L,
ERI3, CCDC71, CES1, IDS, IQSEC3, HPCAL4, LOC100294145, HUS1, CHRNB2, GSC2, FLJ20712, SCAI, ZNF839, KIF25, C3orf36, VPS13C, CSTPP1, ZNF322P1, HSPH1, AGK, ZNF358, DKK2, NBPF10, HIVEP1, MFSD11,
CEP164, KLKB1, CHD3, IFNGR1, C5, TAF7, CCZ1B, MGC12488, SAP30L, RNF122, KLHL28, MED17, PRR11, RPH3A, THAP3, AGO4, MBTD1, RUNX1, PCDHA2, ZP2, ENPP1, CERNA1, NEDD4L, ID1, KIAA0319L,
RNF2, HSD11B2, HBP1, SLC6A16, GABARAPL3, SMA4, TAOK1, SOX30, DYRK1B, MICU1, SPIDR, PLAAT4, HSPA5, LOXL2, IGKV1D-8, FBXW4P1, CYP20A1, ABCC1, ABHD18, LARP6, LINC00597, PHLDA3, SND1-IT1, TTBK2, MUC1,
RAI1, HAO1, H2AC6, FKBPL, CACNB2, DNASE1L2, RPS6KA2, BICRA, EXO5, IGKV1-5, ELP6, TEX28, GPR132, SUPT7L, HLCS, TRIM24, GP9, INPP4A, PIAS1, KIAA0894, TMEM144, DTNB, NIF3L1, STAU2, KRT8,
CAPZB, GYPE, NEUROG1, PRKDC, OTUB1, CSNK1D, ZFHX2, ZNF576, ZNF292, TARDBP, NTRK3, THTPA, MOS, SMIM2, DHRS2, EEF1AKMT2, E2F3, DOC2A, CCDC81, GGA3, CHST12, DOCK3, KLRC3, ERCC8, RNF185,
COLQ, CLEC4A, VPS53, STAM2, UNC93A, EPB41, NOS2, EFNB1, FMO6P, LARS1, APOA1, CARF, XRCC4, MZF1, GPR162, CNTN2, ZFAND6, RUNX1-IT1, KIF26B, FBLN2, PAIP2B, SMIM14, DAB1, SOD2, DFFB,
SMPDL3B, SLC4A5, PPP4R2, MXD1, MANEA, LY96, RNF19B, CHD8, PKP4, GBA1LP, DNAH17, ARHGEF5, NPY4R, AAK1, MED31, TNFRSF25, FETUB, BSDC1, MCCC1, CCDC57, MORN1, DPM1, CDO1, KLK3, MEGF9,
LRRC37A3, FASTKD1, RPL7, POLH, NAIP, PCDHB6, HOOK1, SLC9A6, GRM5, TMEM41B, AP5Z1, EGOT, TCF25, PLA2G12A, PROC, SYNGR4, KCNQ1DN, VPS13D, SYT12, WIZ, KIF5A, NR2C2, ST6GALNAC5, SREBF2, GATC,
DYRK3, FDXR, CD52, KDM4A, ZNF277, NUP214, KCTD17, FBXW12, SOHLH2, CRYGB, TNFRSF21, SUMO1, NBR2, HOXD12, HPR, KLHL1, NCDN, MRAS, HP, DENND4A, TAF11, DHX34, PKDREJ, CEP350, TMEM158,
FCGR1BP, CA11, INTS8, OAZ2, H2AC14, ERP44, TMEM259, BNIP2, VRTN, PIERCE1, CORT, GTF2I, CACNB3, LOC100507284, PCDHGA8, ACKR1, CSNK1G1, NCAM2, TRIM36, KAZN, CNOT8, SGK1, PRDM10, ANKRD26, EXOC7

Down-regulated or lower (300):
AATF ABCD2 ACSL1 ACSL6 ADAM20 ADAMTSL2 ADGRB3 AFG2B AKIRIN2-AS1 ANKS1B ARFGAP1 ARHGEF11 ARHGEF17 ARL14 ASB7 ASCL2 ASIC4 ASPSCR1 ATXN7L1 BBS4 BCAS2 BCORL1 BHMT2 BIN1 BLM
BLZF1 BUB3 C22orf31 C2orf72 C5orf22 CAMK4 CAPG CCDC181 CCDC70 CCDC9 CCL23 CCL5 CCT5 CCT6B CCT8L2 CDC123 CDC6 CDCA3 CDH4 CDY1 CENPT CEP72 CEP97 CHAF1B CHD7
CHEK1 CHST3 CLCNKB CLDN1 CLDN9 CLK2 CNGB3 COA1 COL4A4 CSNK1G2 CXCR3 DAD1 DCAF15 DDX47 DEPDC5 DERA DEXI DGKE DHX15 DHX58 DMAC2 DMTF1 DPF1 E2F5 EEF1A2
EEF1AKMT3 EIF5A2 ENDOU EP400 EPCIP EPHX3 EREG EVC EXOSC2 FAHD2A FAM163A FEV FHIT FIRRM FUT6 FYCO1 GABRG3 GAS1 GID8 GIPR GLI1 GOLGA2P5 GP6 GPR135 GSPT2
GTF2A1 GTF2F2 H4C13 HAVCR1 HCG4 HEXA HFE HLA-DMB HNRNPUL2 HOXB9 HS3ST3B1 HSD17B14 IFNA6 IKBKB IL12A IL22 INTS11 IQCK JMJD7 JPT2 KAT2B KAT8 KCNG1 KIF15 KIR3DX1
KL KLHL29 KLRC4 KPNA3 KRT84 LEPR LFNG LGALS14 LGSN LHX6 LINC00115 LIPC LONP1 LRAT LRPPRC LRRC23 LYZL6 MAFK MAGEA11 MAGEC2 MAP3K14 MAP3K9 MBNL3 MCM10 MCPH1
MEAF6 MFAP4 MPP3 MRPL4 MRPL46 MRPS28 MTHFR MUS81 MYO19 NAALAD2 NACA2 NAP1L2 NCOA2 NCOR1 NDUFA9 NDUFAF5 NELL1 NME1 NME7 NPC1L1 NPHS2 NPR1 NPR2 NR2F6 NRG1
NUP188 OGN P2RY10 PAQR5 PAX9 PCMT1 PDE4D PEX1 PGP PHF2 PIK3C2G PITX2 PKMYT1 PLAGL2 PLGRKT PLK4 PNPLA2 POLR2C POLR3K PPCDC PPM1B PPP1R2 PRDM13 PRKN PRKRIP1
PROSER1 PRPF31 PTAFR PTGER1 PYGO1 RAB1A RABGGTA RABL6 RAD51B RAN RBMS2 RECQL5 REV1 RFC3 RFC5 RHOC RNF32 RNF8 ROR1 RPGRIP1L RPL35A RPL37A RPS15 RPS16 RPS8
RPS9 RWDD1 SAE1 SCN7A SDAD1 SENP6 SGK2 SIRPG SLC12A4 SLC17A3 SLC18A1 SLC35C1 SLC35H1 SMO SNHG14 SNPH SNX29P2 SNX5 SPC25 SRPRA SRRM1 STAT3 STAT5B SUN1 SYDE1
SYNPO2L SYT2 TAOK2 TBXT TCF12 TFPI2 THUMPD2 TIA1 TIMM23 TIMP1 TM9SF3 TNIP3 TOLLIP TOX3 TRAF1 TRAF2 TRAIP TRIM17 TRIM3 TRIO TRPV5 TTC12 TTC3 TTK TUBA4A
TUBGCP5 TXLNG UBE2I UBXN6 USP9Y VN1R1 VPS52 WDHD1 WDR4 WWC2 WWC3 YY1AP1 ZBTB5 ZCCHC8 ZFTA ZIC4 ZMYM5 ZNF207 ZNF480 ZNF557 ZNF613 ZNF675 ZNF771 ZWINT ZZZ3
